Set: CPC013 MCF7 24H-BRD-K78596368-10.0
Species: Homo sapiens
Database: Enrichr library LINCS L1000 Chem Pert
Set type: genes differentially expressed after treatment with a drug or compound
Resource: https://clue.io/

Up-regulated or higher (80):
ABHD2, ADA, ADRA1A, AK2, ARHGEF10, ASAP2, ASMTL, ATP2B3, ATXN1, B3GNT1, BAZ2A, BCLAF1, BNIP2, C6orf120, CAMK2B, CASP1, CCDC170, CCNH, CD44, CDK10, COL2A1, CREBL2, CTRB2, CTSZ, FAM234B,
GFI1, GPRASP3, HAB1, HLF, HLTF, HNRNPDL, HNRNPH2, IDH2, IL16, ITGB2, ITGB5, KLHL21, L1CAM, LAMB4, LMO4, LOX, LSM14A, MPC2, MTCL2, MTMR8, NQO2, OGFOD1, OTOF, OXCT1, PDX1,
PIGB, PLXDC1, PLXNA1, PNP, POLR1HASP, PROS1, PTK2B, RAB11A, RFPL2, SIKE1, SLC22A1, SLC26A1, SSTR3, TBXA2R, TMT1A, TPI1, TRAPPC2, ZNF443, ZNF839, ZNF84, ZNF93, ZNHIT1, ZNRF4, ZP2, ZPBP,
ZRSR2, ZSCAN12, ZSCAN16, ZYX, ZZEF1

Down-regulated or lower (81):
- IL1A (interleukin 1 alpha)
- ALDOC (aldolase, fructose-bisphosphate C)
- NT5DC2 (5'-nucleotidase domain containing 2)
- DUSP7 (dual specificity phosphatase 7)
- TM9SF3 (transmembrane 9 superfamily member 3)
- AHR (aryl hydrocarbon receptor)
- CD4 (CD4 molecule)
- SYPL1 (synaptophysin like 1)
- ATP2B3 (ATPase plasma membrane Ca2+ transporting 3)
- EGFR (epidermal growth factor receptor)
- HCG4 (HLA complex group 4)
- BABAM2 (BRISC and BRCA1 A complex member 2)
- CES3 (carboxylesterase 3)
- AK4 (adenylate kinase 4)
- ABCC2 (ATP binding cassette subfamily C member 2)
- ING1 (inhibitor of growth family member 1)
- ATP8B4 (ATPase phospholipid transporting 8B4 (putative))
- JMJD6 (jumonji domain containing 6, arginine demethylase and lysine hydroxylase)
- LBR (lamin B receptor)
- BCAR3 (BCAR3 adaptor protein, NSP family member)
- FAM117A (family with sequence similarity 117 member A)
- ERBB2 (erb-b2 receptor tyrosine kinase 2)
- ARL6IP1 (ARL6 interacting reticulophagy regulator 1)
- SKIC8 (SKI8 subunit of superkiller complex)
- ARIH2 (ariadne RBR E3 ubiquitin protein ligase 2)
- APC2 (APC regulator of Wnt signaling pathway 2)
- STAT5B (signal transducer and activator of transcription 5B)
- IQGAP1 (IQ motif containing GTPase activating protein 1)
- ADAMTS7 (ADAM metallopeptidase with thrombospondin type 1 motif 7)
- FOLH1 (folate hydrolase 1)
- FLT1 (fms related receptor tyrosine kinase 1)
- PGGHG (protein-glucosylgalactosylhydroxylysine glucosidase)
- ALDH18A1 (aldehyde dehydrogenase 18 family member A1)
- RBM15B (RNA binding motif protein 15B)
- CNOT4 (CCR4-NOT transcription complex subunit 4)
- INF2 (inverted formin 2)
- RAI14 (retinoic acid induced 14)
- EXOC2 (exocyst complex component 2)
- ATP2A3 (ATPase sarcoplasmic/endoplasmic reticulum Ca2+ transporting 3)
- DUSP4 (dual specificity phosphatase 4)
- ACTB (actin beta)
- DUSP3 (dual specificity phosphatase 3)
- TOPBP1 (DNA topoisomerase II binding protein 1)
- ASMT (acetylserotonin O-methyltransferase)
- LAGE3 (L antigen family member 3)
- CRB1 (crumbs cell polarity complex component 1)
- ABCG1 (ATP binding cassette subfamily G member 1)
- BCL6 (BCL6 transcription repressor)
- IVNS1ABP (influenza virus NS1A binding protein)
- SIRAL2 (SIR2 antiphage like 2)
- APOL5 (apolipoprotein L5)
- KIF14 (kinesin family member 14)
- CALCRL (calcitonin receptor like receptor)
- LRRC41 (leucine rich repeat containing 41)
- CDK4 (cyclin dependent kinase 4)
- ADAM5 (ADAM metallopeptidase domain 5 (pseudogene))
- CDKN1A (cyclin dependent kinase inhibitor 1A)
- FN1 (fibronectin 1)
- FASTKD2 (FASTK mitochondrial RNA regulator 2)
- CD3G (CD3 gamma subunit of T-cell receptor complex)
- CUL5 (cullin 5)
- DECR1 (2,4-dienoyl-CoA reductase 1)
- CDK11A (cyclin dependent kinase 11A)
- MYL9 (myosin light chain 9)
- CAPN3 (calpain 3)
- FZD1 (frizzled class receptor 1)
- GOSR2 (golgi SNAP receptor complex member 2)
- GATA4 (GATA binding protein 4)
- AUP1 (AUP1 lipid droplet regulating VLDL assembly factor)
- BCL10 (BCL10 immune signaling adaptor)
- DOP1A (DOP1 leucine zipper like protein A)
- TMEM109 (transmembrane protein 109)
- TAX1BP1 (Tax1 binding protein 1)
- PMS2P3 (PMS1 homolog 2, mismatch repair system component pseudogene 3)
- ZNF586 (zinc finger protein 586)
- PTPRF (protein tyrosine phosphatase receptor type F)
- ARL1 (ARF like GTPase 1)
- ATP7A (ATPase copper transporting alpha)
- LSR (lipolysis stimulated lipoprotein receptor)
- DNAJC6 (DnaJ heat shock protein family (Hsp40) member C6)
- DHX9 (DExH-box helicase 9)
